Organism: Homo sapiens
Source: Enrichr library RummaGEO DrugPerturbations 2025
Set type: genes differentially expressed after treatment with a drug or compound
Resource: https://rummageo.com/

Up-regulated or higher (1233):
A3GALT2, AAMP, ABCA8, ABCC1, ABHD16A, ABLIM1, ACAA2, ACCS, ACE, ACKR4, ACO2, ACOT8, ACP2, ACP5, ACSF2, ACTMAP, ACVRL1, ACYP1, ADAM15, ADAM33, ADAMTS19, ADAMTS2, ADAMTSL3, ADAMTSL4, ADD1,
ADGRB1, ADGRL2, ADH5, ADHFE1, ADI1, ADIRF, ADSS1, AGPAT1, AK1, AK3, AK4, AKNA, AKR1B1, AKR1C2, AKR1C3, AKT2, ALDH1A1, ALDH1A3, ALDH3A2, ALDOC, ALG8, ALKBH5, AMBRA1, AMFR, AMIGO1,
AMY2B, AMZ2, ANKEF1, ANKFY1, ANKRD29, ANKRD33B, ANKRD44, ANKRD53, ANKZF1, ANO4, ANXA4, ANXA5, ANXA6, AP1G2, AP1M1, AP1S1, AP2M1, AP2S1, AP3D1, AP4M1, APBB1IP, APLP2, APOBEC3B, APOLD1, APRT,
ARAP2, ARF1, ARHGAP9, ARHGEF26, ARHGEF35, ARHGEF37, ARHGEF4, ARHGEF5, ARID4A, ARL6IP5, ARLN, ARMC9, ARMCX2, ASB6, ASB7, ASCC2, ASCC3, ASPHD1, ASS1, ASTL, ATF5, ATF6, ATG9A, ATN1, ATOSB,
ATP1A4, ATP2C1, ATP5F1A, ATP5F1B, ATP5IF1, ATP5MC1, ATP5MC2, ATP5MC3, ATP6AP1, ATP6V0D1, ATP6V0E1, ATP6V1A, ATP6V1G2, ATRAID, ATXN1, AXDND1, B2M, B3GALT6, B3GAT3, B4GALT1, B4GALT7, BAG3, BAG6, BAHCC1, BAIAP2,
BAIAP2L1, BASP1, BCAT2, BET1L, BEX2, BEX3, BICC1, BLCAP, BNIP3, BORCS7, BPI, C14orf132, C17orf113, C1D, C5, C5orf58, C6orf89, C8orf58, CA12, CACNA2D3, CACNB3, CADPS2, CALM3, CALR, CAMK2G,
CANT1, CANX, CAPN1, CAPN5, CAPNS1, CAPRIN1, CARD19, CARD8, CARHSP1, CARMIL1, CARMIL2, CASK, CASKIN2, CASS4, CBX6, CBX7, CC2D1A, CCDC144A, CCDC15, CCDC152, CCDC169, CCDC32, CCDC77, CCDC8, CCDC85A,
CCDC93, CCHCR1, CCL2, CCL28, CCND2, CCNG2, CD151, CD180, CD248, CD44, CD63, CD74, CDC20, CDC25B, CDH10, CDH11, CDIP1, CDIPT, CDK15, CDK2AP1, CDPF1, CDT1, CELF2, CENPM, CERCAM,
CERS1, CES2, CFAP263, CFAP36, CFB, CFDP1, CFH, CHGA, CHI3L1, CHPF, CHPF2, CHST12, CHST15, CHST3, CHSY1, CKAP4, CLCN4, CLEC14A, CLEC16A, CLIC3, CLIC6, CLIP3, CLPTM1, CLPTM1L, CLSTN3,
CLUL1, CMBL, CNDP2, CNTN3, COL11A1, COL4A4, COL5A2, COL6A6, COL8A1, COLGALT1, COPB2, COPE, COPG2, COQ5, CORO1B, COX17, COX4I1, COX7A2L, CPE, CPM, CPPED1, CPSF1, CPT1C, CPXM2, CRABP2,
CRACD, CRACR2A, CRACR2B, CRAT, CREB3L1, CRELD1, CRELD2, CRIM1, CRIP2, CRLF1, CSDE1, CSRNP2, CSRNP3, CSRP1, CSTA, CSTB, CTBS, CTSA, CTSD, CTSK, CTTN, CUL4B, CUL7, CUTA, CYB561,
CYB5A, CYB5D2, CYB5R1, CYB5R3, CYGB, CYP1B1, DACT1, DAGLB, DAPK1, DCAF15, DCAF7, DCTN1, DDAH2, DDIT4, DDOST, DDR1, DDX18, DDX24, DDX3Y, DDX41, DECR2, DEF8, DEPP1, DERA, DEXI,
DGCR2, DGCR6L, DHRS3, DKK1, DKK3, DMKN, DNAI3, DNAJB11, DNAJB12, DNAJC15, DNAJC4, DNAJC6, DNAJC8, DNASE1L1, DNASE2, DOCK7, DOCK8, DOK4, DPP4, DSE, DTD2, DUS2, DUSP2, DYRK3, EBF1,
ECE1, ECM1, EEF1AKMT2, EEF1G, EEF2KMT, EFEMP1, EFEMP2, EFNB2, EID3, EIF1AY, EIF2AK3, EIF3C, EIF4B, EIF4G3, EIF5AL1, ELL2, ELOF1, ELOVL5, EML2, EML4, EMP2, ENTPD3, ENTPD4, EPAS1, EPDR1,
EPHB4, EPHX1, EPM2AIP1, EPS8L2, ERBB2, ERGIC3, ERICH2, ERLIN2, ERV3-1, ESS2, ESYT1, ETFB, EVI2B, EXOC7, EYA1, EYA2, F11R, F2RL1, FAH, FAM120B, FAM13C, FAM174B, FAM184B, FAM228A, FAM234A,
FAM3A, FAM8A1, FAT3, FAU, FBLN2, FBXL20, FBXW8, FDFT1, FGF13, FGF7, FGFRL1, FKBP7, FKBP8, FKBP9, FKRP, FLOT1, FMC1-LUC7L2, FMO3, FNBP1, FOXD4L5, FOXF1, FOXO3, FRAS1, FTH1, FTL,
FYN, FZD4, FZD6, G3BP2, G6PC3, GALNS, GALNT18, GALNT2, GALNT5, GAMT, GANAB, GAPDH, GAS2L3, GAS7, GATA2, GBA1, GBE1, GCC1, GCNT1, GFRA3, GGT7, GHITM, GIT1, GIT2, GLB1,
GLG1, GLMN, GLMP, GM2A, GNAI2, GNAS, GNB1L, GNB2, GOLM1, GOSR2, GPAA1, GPAM, GPAT2, GPATCH2, GPC4, GPC6, GPNMB, GPR108, GPRC5B, GPRC5C, GPS1, GPX1, GPX3, GPX7, GRAMD2B,
GREB1L, GREM2, GRIA3, GRIK5, GRINA, GRN, GSE1, GSTM1, GSTM4, GSTP1, GSTT2B, GTSF1, GUCD1, GUF1, GYPE, GYS1, GZMM, H1-2, H2AC19, H2AC6, H2BC12, H2BC21, H6PD, HABP4, HAX1,
HDGFL2, HDLBP, HEATR5A, HEBP1, HEG1, HELB, HEPH, HEXA, HIBADH, HIF1AN, HLA-A, HLA-B, HLA-C, HLA-DMB, HLA-DPA1, HLA-E, HMGCL, HNRNPC, HOXA10, HOXA3, HOXA4, HOXA5, HOXA6, HOXA7, HOXB3,
HOXC4, HOXC5, HSD11B1, HSDL2, HSPA1B, HSPA5, HSPB6, HSPG2, HTR2B, HTRA4, HYAL2, HYOU1, ICAM4, ICAM5, ID2, ID3, ID4, IDH1, IFI27L1, IFI27L2, IFI30, IFITM1, IFITM2, IFT43, IGF1R,
IGF2, IGFBP4, IGFBP6, IGFN1, IGSF8, IL6R, IL7R, INPP4B, INPP5K, INPPL1, INSRR, IQCE, ISLR, ISY1-RAB43, ITGA5, ITM2B, JADE2, JAG1, JAK1, JHY, JKAMP, JPT1, KATNIP, KAZALD1, KCNC4,
KCNE4, KCNG2, KCTD1, KDELR1, KDM5B, KDM5D, KEAP1, KIF1B, KIF20A, KIRREL3, KLHDC8B, KNDC1, KRT18, KRT19, KRT7, LACTB, LAMA2, LAMA4, LAMB1, LAMC1, LAMP1, LAMTOR4, LARS2, LASP1, LAYN,
LDB2, LDHB, LDOC1, LGALS3BP, LHPP, LIMA1, LMAN1, LMAN2, LMNB2, LOC112694756, LONP1, LOXL2, LOXL3, LPCAT3, LPIN3, LRP10, LRRC4, LRRK1, LSAMP, LSMEM2, LTBR, LXN, LY6E, LY6K, LYNX1,
LYSMD4, LZTS3, MAD1L1, MAGED1, MAGED2, MAGEH1, MAGI1, MAGT1, MAN1B1, MAN2B1, MAOB, MAP1B, MAP1LC3B2, MARCKS, MARK4, MASP1, MBNL2, MBOAT7, MBTPS2, MCM5, MCM6, MCOLN2, MDH2, MEA1, MED29,
MEIS2, METAP1, METRNL, METTL25B, MEX3A, MFAP2, MFAP3L, MFSD1, MGMT, MGST1, MICA, MICB, MICOS10-NBL1, MILR1, MKRN1, MLEC, MLF2, MMAB, MMP12, MMP15, MMP2, MMP24OS, MOCOS, MOGAT1, MON1B,
MOSPD2, MPC2, MPPE1, MPV17L2, MRC2, MRI1, MRPL30, MRPL40, MRPL49, MRPL51, MRPS18A, MRPS21, MSI2, MSRB1, MSRB2, MSTO1, MT1B, MTX1, MUSK, MVB12A, MVP, MXD4, MXRA5, MXRA7, MXRA8,
MYDGF, MYO18A, MYO1E, MYOM2, NACC1, NBDY, NBR1, NCAPD2, NCAPG, NCDN, NCK2, NCOA7, NCSTN, NDN, NDST1, NDUFA13, NDUFA3, NDUFA6, NDUFAF3, NDUFB5, NDUFC2, NDUFS5, NECAB3, NEO1, NFASC,
NFATC4, NFE2L1, NID2, NINJ1, NIPSNAP1, NIPSNAP3A, NKX3-2, NLGN2, NLGN4X, NLGN4Y, NMT2, NNMT, NNT, NPC2, NPIPB15, NPPC, NQO1, NR2F1, NRP2, NRSN2, NRXN2, NSF, NSG1, NTNG2, NTS,
NTSR1, NUAK2, NUDT16L1, NUDT22, NUTM2E, NXN, NXPH4, NYNRIN, OAF, OAZ1, OAZ2, OBSCN, OLFM2, OLFML1, OLFML2B, OLFML3, OR1J4, OR4K13, OR6K3, ORAI2, OS9, OST4, P3H1, P4HA1, P4HB,
PABPC4, PACS1, PALD1, PALM, PAMR1, PAPPA, PAPSS2, PAQR4, PAQR7, PATJ, PBLD, PBXIP1, PCDH10, PCDHB7, PCDHGA11, PCDHGA2, PCNA, PCSK2, PCYOX1L, PDE10A, PDE1A, PDE3A, PDE3B, PDHX, PDIA6,
PDPN, PDPR, PDZRN3, PEBP1, PEG10, PENK, PEX6, PFKL, PGAP4, PGAP6, PGK1, PGM5, PHLDA3, PHLDB2, PHPT1, PHYKPL, PI16, PI4K2A, PIGO, PIGS, PIK3C3, PIK3IP1, PIKFYVE, PIP4K2A, PIP5K1A,
PISD, PJA2, PKM, PKMYT1, PKN1, PKP4, PLA2G15, PLCG1, PLCL1, PLEKHG1, PLEKHM1, PLEKHM2, PLEKHO2, PLOD1, PLOD2, PLOD3, PLPP4, PLPPR4, PLXNB2, PM20D1, PMM1, PMS2, PNKD, PNMA8A, PNMA8B,
PNPLA2, PNPLA6, PNRC1, PODNL1, POFUT2, POLE, POLR2L, POMT1, POMZP3, PON2, POSTN, PPDPF, PPFIA4, PPFIBP2, PPIB, PPIF, PPIL2, PPM1N, PPP1R2, PPP1R3C, PPP2R1A, PPP6R1, PPT1, PRAF2, PRDX3,
PRDX5, PREX1, PRKCSH, PRKD2, PRNP, PRPS1L1, PRRC2A, PRRT3, PRTFDC1, PSENEN, PSG4, PSKH1, PTGDS, PTGER3, PTGES, PTGFRN, PTGR1, PTPRA, PTPRB, PTPRD, PTPRQ, PTPRS, PYCR2, PYCR3, QPCTL,
QPRT, RAB11FIP1, RAB13, RAB1B, RAB29, RAB2A, RAB39B, RAB5B, RABAC1, RAD23B, RANBP10, RANGAP1, RARB, RARRES1, RASSF9, RBM4, RBM42, RCC2, RCN3, RDH10, RDX, RECK, REEP4, RETREG2, RFX5,
RFXANK, RHBDD2, RHOBTB3, RIOK3, RMI2, RNASEK, RNASET2, RND3, RNF11, RNF167, RNF17, RNF182, RNF26, RNF40, RNF41, RNPEP, ROGDI, ROMO1, RPH3A, RPL12, RPL13A, RPL19, RPL28, RPL3, RPL39L,
RPL8, RPLP2, RPS10, RPS14, RPS19, RPS26, RPS4Y1, RPS5, RRBP1, RRM2B, RSPH3, RSPO3, RSPO4, RUNDC3A, RUNX3, RUVBL2, S100A4, SALL2, SAMD11, SAMD4B, SAMD5, SAPCD2, SAR1A, SARAF, SAT2,
SCAF1, SCAMP3, SCAMP4, SCARB1, SCG2, SCML1, SCPEP1, SCUBE2, SCYL1, SDC1, SDF4, SDR42E1, SEC14L5, SEC24C, SEL1L, SELENOP, SERINC2, SERINC5, SERPINB9, SERPINF1, SESN2, SESN3, SEZ6L2, SF3B5, SFRP1,
SFRP4, SFTPA2, SFXN1, SGSM3, SH3BP4, SH3BP5, SH3PXD2B, SHC1, SHISA4, SHMT1, SIDT2, SIGMAR1, SIRPA, SKAP2, SKIC2, SLC12A4, SLC16A14, SLC16A2, SLC16A3, SLC16A5, SLC16A7, SLC1A5, SLC25A11, SLC25A23, SLC25A42,
SLC25A6, SLC29A3, SLC29A4, SLC2A12, SLC2A14, SLC30A1, SLC31A1, SLC35B1, SLC35B2, SLC38A1, SLC38A7, SLC39A10, SLC39A8, SLC40A1, SLC41A1, SLC43A2, SLC44A1, SLC44A2, SLC4A11, SLC4A2, SLC5A6, SLC6A17, SLC6A8, SLPI, SMAD9,
SMARCA1, SMARCA4, SMG6, SMIM22, SMIM31, SMOX, SMPD1, SNAI1, SNAI2, SNAPC3, SNN, SNRPC, SNRPN, SNX17, SNX19, SPG21, SPINT2, SPON2, SPTAN1, SRP54, SRXN1, SSBP3, SSBP4, SSR2, SSR4,
ST13, ST3GAL4, STARD8, STIM2, STMN2, STOX2, STRN3, STX7, SULF1, SUMF2, SUN2, SUOX, SUPT5H, SURF1, SURF4, SYBU, SYCP2, SYMPK, SYNPO, SYPL2, SYT12, SYTL3, TACC1, TAF13, TAF9B,
TANC1, TANC2, TAX1BP1, TBC1D16, TBC1D4, TBCEL, TBX18, TCEAL6, TCEAL7, TCN2, TEAD2, TENM2, TENM3, TGFB1, TGM2, THADA, THBS1, THBS2, THOC6, THY1, TIGD2, TIMM17B, TIMP2, TIMP3, TLCD5,
TLE1, TM2D1, TM9SF4, TMED3, TMED9, TMEM106B, TMEM115, TMEM119, TMEM129, TMEM170B, TMEM179B, TMEM184B, TMEM214, TMEM230, TMEM237, TMEM255B, TMEM263, TMEM37, TMEM59L, TMEM8B, TMEM9, TMEM9B, TMTC2, TMUB2, TNFRSF10B,
TNFRSF21, TNFSF10, TNIK, TNS3, TOB1, TOM1L2, TOR3A, TOR4A, TP53I3, TPCN1, TPD52, TPI1, TPRG1L, TPST1, TRABD2A, TRAF4, TRAF7, TRAM1, TRAPPC4, TRIM28, TRIM58, TRIT1, TRMT9B, TRO, TSHZ2,
TSKU, TSNAX, TSPAN11, TSPAN14, TSPAN32, TSPYL1, TUBA1A, TUBB, TUBB3, TUBB4B, TULP3, TVP23C-CDRT4, TXNDC12, TYMS, UBA7, UBAP2L, UBE2S, UBFD1, UBL4A, UBXN1, UBXN6, UCHL1, UCP2, UNC5B, UNC5C,
UPF1, UQCRQ, UROD, USP11, USP19, USP22, USP5, USP9Y, UTY, VAMP3, VAMP8, VAT1, VAV2, VCAN, VDR, VKORC1, VPS53, VTI1B, WARS2, WASHC1, WBP1, WBP1L, WDR6, WDR81, WFS1,
WNK4, WSCD1, XPNPEP3, XXYLT1, XYLT2, YIPF2, YIPF3, YME1L1, YPEL2, ZBTB22, ZBTB48, ZBTB7C, ZC3H3, ZCCHC17, ZER1, ZFAND2B, ZFP57, ZFY, ZIC4, ZKSCAN2, ZMAT2, ZMYM2, ZNF391, ZNF415, ZNF441,
ZNF516, ZNF525, ZNF528, ZNF629, ZNF721, ZNF883, ZNHIT1, ZP3

Down-regulated or lower (985):
CFAP97, KDM5C, KLHL42, PTPRF, UBE2F, VPS54, USP36, PEAK1, ZWILCH, NBPF26, A2M, ARHGAP42, GNPNAT1, CTSZ, UHRF2, APPL2, NHSL3, CBL, PRSS3, RAMP1, COL7A1, LATS1, ACTR3, RPF1, APBA1,
STN1, TMEM176B, ELK4, HECW2, NAA25, ABCC3, RAB23, HIVEP1, FOSL1, NUDT21, WWC3, ARHGEF10, KIF20B, BTG3, ARPP19, TDRD3, SCARA3, GSAP, OXA1L, FAR2, ESD, COBL, PHKB, RABIF, CDK7,
PFDN5, TUBGCP3, TRIP13, NBPF15, MFSD2B, MTMR1, AMIGO2, ZNF100, CD47, SYNGAP1, CASP4, GABPB1, SRPK1, SYNPO2, INO80, FAM107B, DCLRE1B, ECPAS, NT5DC2, UBE2D2, ATP8A2, SAMD9L, MIPOL1, LILRB2, IGF2BP3,
SETD5, KLF7, CPNE2, FOXP1, DHX58, ZNF655, KCNMA1, SMAP2, SSH1, IFI44, CORO1C, ITPRID2, PARP8, SPTBN2, SAMD9, LNX1, OSTF1, CDKN1C, PDGFC, CDC42BPB, TRAK1, OGT, PRG2, NCAM1, NIN,
PRICKLE1, ARPC5L, CD9, TAF1D, MARK3, PAEP, ADSS2, BIRC3, COL4A2, HAS2, MMP10, SNED1, RASA2, WNT7B, CHRAC1, APCDD1L, AP3M2, MIPEP, QSER1, IVNS1ABP, GTF2H2C, MCUR1, ANKLE2, OAS1, TNXB,
SECTM1, QTRT2, BAALC, MID2, CCN2, CHD9, YWHAZ, RYK, RPS4X, SKA3, MEAK7, FRMD6, RNF114, DMXL1, USP12, APCDD1, KCTD8, EGFLAM, LRRC58, FLG, IPO5, TEX15, THUMPD1, LYPD6, SNRNP48,
AK5, DDX11, SETBP1, DLGAP4, NANP, FRMD4A, GNL3, RABEP1, RUNX1, BTAF1, OSBPL1A, MERTK, MLKL, OFD1, SLC35E4, PTTG1IP, ELFN2, CDO1, INPP5A, RBM15, SMOC1, ADTRP, NR3C1, PPFIBP1, ATE1,
BCAT1, JAM2, DDI2, IGFBP5, CCT6A, DNAJA1, HSPB8, GRHL3, KHDRBS3, RNF135, KCTD3, PSMA1, GORAB, XPO4, ENC1, FANCA, INSYN2B, CARD16, ZNF331, TEAD3, ZSCAN30, LONRF1, EML1, SF3A3, HIVEP2,
IL15RA, MPZ, SMC6, MFAP4, BANP, SAMHD1, OXSR1, NETO2, IL31RA, DEGS1, COX11, YBX3, CENPK, IL17RC, ZNF451, TMEM117, KCNK2, PAWR, RHOJ, KCNK6, VPS13C, GJD3, MED13L, ABHD15, UBE2N,
NUP54, TSPAN33, GRID1, NSD3, RASSF3, CRYL1, CCSER2, FOXE1, APPL1, GALNT9, BBX, TFAM, IL17RE, AK1, USP34, NUP107, SFMBT2, ARL10, POU5F1B, NBPF8, ING3, LUZP1, SEMA3D, IMPACT, SLC12A2,
XAF1, RPS6KA5, FAM76A, PUDP, KIFAP3, BLM, NTF3, IGHMBP2, ABCC4, THAP12, STAT5B, EXO1, NHEJ1, SOX5, UBASH3B, BLVRA, TULP2, RBPMS, CXCL10, OXCT1, HTRA1, ZFX, SFXN5, CNRIP1, TMED8,
BCL7A, KDSR, CTNNA2, DES, C1orf50, IFIT2, PPP4R3A, ADCY1, SYCE1, DDX3X, ZNF83, TEK, TNFAIP3, TBC1D3D, SYNE2, ITGA1, SLC24A3, EIF2S1, NBEAL2, CADPS, ZBTB38, GBA2, NOX5, LEMD2, ANXA11,
MARVELD2, EIF5, DAND5, RPL39, CALCOCO2, NRK, SRSF7, FGF5, TMEM185B, PDLIM3, KLHL23, PPP2R3B, RNF168, MYD88, DR1, CCDC149, IFIT5, SELENON, PTGFR, BRWD1, USP53, APOL2, COL4A6, SPTLC2, VWDE,
CCZ1B, VDAC3, HAUS6, ZNF121, WASHC2C, TBC1D9B, ERO1A, SVIL, FBXO4, HSBP1, BOC, CEBPZOS, VTA1, PTPDC1, SYNE1, ANKRD40, SH3BP5L, LIAT1, SSR3, ADARB1, COL6A3, MSH3, GRIN2A, PIAS3, MGA,
FMNL3, ZNF75A, NRIP3, ZNF718, MALSU1, LZIC, GCFC2, APOC2, PCIF1, DUSP7, POLD3, PRSS58, CDYL, CHKB, KIF13A, RABGGTB, RABGAP1L, TRAPPC10, RGS17, RAPH1, IFT56, PTPN21, UBE2D3, NEDD9, PTPN4,
MGLL, SPDL1, CFLAR, RASIP1, LYAR, DTL, CDS2, BCL2, CEP63, KIAA1549L, ITGA3, PLN, SIX3, STEAP3, GATA4, TARS3, AEN, TRIP11, PLCB4, DBNDD2, PLPBP, GRPR, PSMD7, RARG, NBPF11,
UBA2, RUFY2, SERTAD4, SEPTIN10, SCRN1, MED13, ZNF146, UCHL5, WWTR1, ANKRD44, ANKRD18B, DHFR, SEMA5A, KMT2E, PGM2, RGS20, PTCH1, TSC22D1, OASL, ADAM23, KATNAL1, TSPAN2, NHSL1, EFL1, CTPS1,
PRPH2, SHPK, UIMC1, IFIT3, DDX59, ADGRL4, PLIN2, KLF6, DIAPH2, KCNQ5, RAB38, GJA3, TAOK1, RNF139, ABHD5, MMP12, DEMA1, PDLIM1, EIF1AX, APBA2, FGL2, ARHGEF40, CDH13, ATAD5, NXPH2,
DENND11, AMOTL1, ISG15, ZDHHC6, FKBP5, CERS6, TOX2, BRCA2, MYO19, URI1, CMTM3, SMC1A, ASAP2, MSRB3, CROCC, MAML3, BTBD1, EIF4G2, MARCHF4, SNCAIP, ADGRG6, NBPF10, PYDC1, COL27A1, KCNU1,
ZNF518B, CEP15, PRR11, ZNF507, MFSD6, SLC38A4, TACC2, CASC3, OR4P4, FCRLB, FAM180A, TPR, CACYBP, ATG5, SLC38A1, STK39, BRIP1, PURA, H1-0, BMAL2, HOXB7, TMOD1, ZNF239, SORL1, BDP1,
WNT5A, GABPB2, CAMKK1, STK4, SMN2, CDC42EP3, KHDC4, NDUFAB1, SFR1, DRC8, KIF2A, ERCC4, DCAF17, CDCA5, GSTT1, HOOK3, OSBP2, ARF6, PKN2, MYCBP2, MAST4, ROCK1, TUBGCP4, TRPC6, PARP12,
IFIH1, FARP1, PBRM1, COL12A1, CD4, LEPROT, UBE2J1, PGCKA1, SGK3, CDCA4, DCN, CDK6, ESPNL, SYNM, PPP2R3A, SH3BGRL2, DGUOK, NBPF14, SPOCD1, NRG1, THNSL2, ACACB, KLHL2, ERAP2, MTSS1,
NRGN, AGPAT5, UBL3, ATP5F1C, SACS, CREB3L2, IMPG1, KLHL5, WWP1, MAPK9, NCOR1, RPGR, KBTBD8, GALP, DMGDH, NES, KDM6A, NOP56, AHCTF1, SPIRE1, GJA1, CLDN4, THAP11, BEX4, CCDC3,
SLC25A19, LYSMD3, SEC24D, ARL17B, PPP2R5A, TLCD3A, CHIC2, ZDHHC21, F2RL2, SET, PLAT, ALMS1, GNPDA2, AFG2B, GTF2H2, TCEA3, SHOX2, C1orf21, SMAGP, STMN3, IRAK4, SEPTIN6, U2SURP, PLS3, RHOF,
CAMK4, EIF4E3, RIN2, RUNX2, GINM1, COMMD7, ABL2, PGBD1, CADM1, PHTF1, PGR, SYTL2, AAAS, B4GALNT1, LPGAT1, PPA1, DDX60, TARS1, USP48, MSN, PCDH9, PTPRU, RPP25, CHMP7, NTAQ1,
ZNF814, MYO5A, BRINP3, ANKRD9, SPATS2L, MAP3K20, LRRFIP1, HMGA2, FCHSD2, IGFBP7, CAMSAP2, EXOSC6, PTPRA, FTSJ1, GULP1, NBPF1, SPRED2, SERP2, PTPRG, PHGDH, KIAA1671, DCTN5, USP1, TTL, PTGES3,
DENND3, NCBP2, TMEM44, MRPS6, DOP1B, TBC1D9, PLEKHA1, NR2C2, DPT, ZBTB21, GPR137B, ADAMTS10, ABCA3, JCAD, ALPK2, ACOT9, PITPNM3, MCUB, ENPP1, TNFRSF11A, PWWP2A, RPS6KA3, RSRC1, ANKS6, CASP3,
ACVR1, RBM14-RBM4, ZNF266, TJP1, PLK4, GIMAP2, ABL1, HMCN1, LY96, ZNF257, CCDC125, NCKAP1, ZNF30, SMIM19, POMT2, DOCK10, FAM161A, AKAP11, RCHY1, RAPGEF3, CATSPER1, ERI1, CYP20A1, TXNL4A, GINS3,
KCNA3, DDIT4L, SRGN, SLC41A2, EIF2S3B, UST, ARHGDIB, DGKE, JAK2, NCOA3, GXYLT1, C17orf75, RNF13, NOTCH2, SYAP1, AP1S2, RPL22L1, SLC7A2, SIPA1L3, RRP8, ZDHHC18, ARHGAP25, PHF20L1, ZNF672, RPL9,
NT5DC3, CALB1, NIPSNAP2, LRRC15, SPESP1, P2RX5, OTOA, ZNF624, DMTF1, ARPIN-AP3S2, ILK, DPF3, MMUT, GALNT3, SMC3, FAM20C, IGF2BP1, KNTC1, NFAT5, XRCC2, PDGFRA, ABCC9, FEN1, SCN1B, KIF21A,
NVL, GPCPD1, PNPT1, MOB1B, ZC3HAV1, P2RX1, DNAJC9, ENOX1, SHTN1, LRRK2, EIF2AK4, YEATS4, RIMS1, STXBP5, MEAF6, PAQR8, RAP1GAP2, BRD7, STEEP1, FBXO45, RFTN1, PPP1R21, DST, PPIH, SLC46A3,
NUP153, CORIN, FLII, ERAP1, SMC5, DPYSL3, ECHDC3, TRPM7, GMNN, STX1A, SAMD4A, SPECC1, FOXC2, IRF2BP2, PTP4A2, LRRN1, ORC6, UBXN4, BTBD10, P3H2, PALM2AKAP2, RTEL1, SNAPIN, MYO1B, ZEB1,
MAP3K2, FER, MALT1, PTAR1, VASH1, HIPK2, HERC5, CSGALNACT2, POLR1D, PMEPA1, TGFBRAP1, ALPL, SUV39H2, NRIP1, BMF, BHMT2, MLXIP, HECTD1, MICAL2, SEC14L3, AKT3, RTN4, GSTM3, CLDN12, EML5,
SYNJ2, DSG2, KICS2, PRPF38B, GOLM2, ZNF551, CCDC50, ZFP1, WSB1, VPS13A, DDX51, GABBR2, RAB10, YWHAH, ELOVL6, CCNL1, SBDS, ZC3HAV1L, NDUFV3, GLI3, TBC1D1, CGREF1, DDX1, PIBF1, DEK,
RELN, TYRO3, CMC2, ACTG2, CYP2E1, FNDC4, DIS3L, GPN3, ALG13, MAFK, COL4A1, KCNH1, CAPN2, GARIN1A, PMM2, ABCG5, CDK11A, GLI1, SLC5A3, LAMB3, NFKBIZ, SOS1, ZFHX3, NIFK, STK17B,
USP7, GLCCI1, ESPL1, PAX6, RWDD1, SRCAP, KCNH8, TBC1D8, FUZ, TBX3, ZYG11B, E2F7, TTC4, NCF2, CELSR2, EREG, CCNI, ZNF502, KCNS3, IFIT1, CUL2, NECTIN1, TEP1, FERMT1, CHD1,
DOCK9, MYCT1, ZNF692, FOXL1, SHH, MAT2A, ZNF706, MAMLD1, SLC7A6OS, SMG1, STX2, ARHGEF6, HAUS4, SMCHD1, EGFR, TBXAS1, RFLNB, MEF2A, DDX5, ATG16L2, MSL1, FBN2, ABHD2, SCUBE3, SLIT2,
EVA1A, MMP1, CLU, OLFML2A, NPIPB4, MYOCD, HMGB1, STS, COG6, RECQL, RICTOR, H3-3B, HBE1, RNF169, HPSE2, RBM34, CMAS, CFAP251, HNRNPU, PKP1, RANBP17, RBMS2, PPP1R14C, RAP2B, TICRR,
SLK, TRIM44, SAE1, POU2F1, RAN, CALM2, SLC20A2, TNNC1, TRIM47, PMAIP1, SLC26A6, PAPSS1, LRP12, TTLL11, ABI1, BCL11B, RABGEF1, MANEA, C4A, COLEC11, TDRD1, ADO, TLE5, PPM1L, CHRNB3,
GRPEL2, SCAMP5, SEMA7A, XPOT, ARHGAP22, ZNF333, PDZD8, BAG1, PDZD2, SEPTIN7

Gene set: GSE226249 5 V 4 PIRFENIDONE HUMAN
Study: GSE226249
